linc1349 experiment 79
Mus musculus, LncRNA2Target, expression changes after lncRNA knockdown or overexpression

Genes that go up (74):
1700049E17Rik1, 2310081J21Rik, A930004D18Rik, Akr1c19, Akr1c21, BC061212, BC064078, BC100530, Cd59a, Ceacam19, Cnksr3, Col26a1, Cox16, Crispld1, Csta1, Csta2, Cstdc4, Cyp2b13, Cyp2b23, Cyp7b1, Dazl, Dcdc2a, Defa1, Defa23, Defa6,
Dennd2d, Duxbl1, Eif1ad7, Fam131b, Fcgr3, Gm8267, Gm8579, H2-T13, Hormad1, L2hgdh, Leng9, Lgals4, Lgals6, Lpar6, Mep1b, Mettl6, Mgat2, Mmp12, Ms4a4d, Msantd3, Nat8f4, Ndufb11b, Pmm1, Pramel39-ps, Rbmy,
Sbspon, Serpinb6b, Shisa3, Shisal2b, Smim48, Spopl, Srek1ip1, Stfa2, Stfa2l1, Tcstv1a, Tcstv2c, Tex19.1, Tmem254, Trgv2, Trp53rkb, Ulbp1, Usp17la, Usp17lb, Ust, Vwa5a, Wdr37, Zfp229, Zfp800, Zscan4c

Genes that go down (11):
Dnajc21, Esrrb, Gjb3, Gjb5, Gnl3, Kat6b, Mapt, Niban1, Setdb1, Tcl1, Tmem64
